CPC006 A549 6H-sirolimus-10.0
Homo sapiens, Enrichr library LINCS L1000 Chem Pert

Set type: genes differentially expressed after treatment with a drug or compound
Resource: https://clue.io/

Up-regulated or higher (157):
ADCYAP1, ADH5, ADRA2B, AGK, AKR1C2, ALDH7A1, ALDOB, AMDHD2, ANP32A, APEH, APOE, ARFIP1, ARHGAP12, ARID5B, ASCL3, ASMTL, ASRGL1, ATF4, ATP6AP2, ATP6V0E1, ATP8A1, B9D2, BCL6, BIRC2, BTBD2,
BTF3P11, C11orf71, C2CD5, C5, CA4, CACNG4, CACNG5, CALU, CAPN1, CAPN10, CBLL1, CCDC144A, CCDC59, CCDC91, CCKBR, CCL25, CCT8, CD6, CD80, CDC14B, CDH3, CENPS, CEP72, CETN2, CFH,
CFLAR, CGREF1, CLDN18, CLEC4A, CNOT3, CNOT8, COL1A1, COL4A3, COLQ, COQ8A, CPSF7, CRTAP, CTSE, CUL5, CYP1A2, CYP2W1, CYTH1, DAB2, DBP, DCAF10, DENR, DNMT3L, DPT, DST, EDA,
EGOT, EIF3M, ENPP1, ENTREP3, EPN2, ESM1, ETV2, FLJ21369, FOSL1, FOXN3, G6PC2, GFI1, GLP2R, GLUL, GPER1, GRIK1, GTF2H3, GTSE1, GULP1, H3C3, HAUS5, HDAC6, HERC5, HNF4A, HNRNPH2,
HSPA1L, IFI44L, IL22RA1, ITGB3, JUN, KIF1B, KIF5C, KIRREL1, LAP3, LDB1, LGI1, LINC00115, MNAT1, MPIG6B, NOTCH1, NOX1, NPAS1, NPBWR2, NPHP4, NPY, NR2F6, NUDT7, OAT, OXA1L, PAGR1,
PKP3, PLS1, PMP22, PMPCA, PMVK, PNLIPRP2, PPARG, PPFIBP1, PPFIBP2, PRCP, PRKAG2, PSMD9, PTPRF, RAP2A, RARB, RSU1, SIRT3, SLC5A6, SNCA, SORBS3, ST3GAL6, STK10, STX1A, TBC1D1, TIPARP,
TJP1, TRIM13, UBQLN2, VWA7, WSB1, YJU2, ZC3H7B

Down-regulated or lower (92):
- ABCA1 (ATP binding cassette subfamily A member 1)
- ABCA5 (ATP binding cassette subfamily A member 5)
- ABCA6 (ATP binding cassette subfamily A member 6)
- ABHD2 (abhydrolase domain containing 2, acylglycerol lipase)
- ADAMTS2 (ADAM metallopeptidase with thrombospondin type 1 motif 2)
- ADCK2 (aarF domain containing kinase 2)
- ADGRB3 (adhesion G protein-coupled receptor B3)
- AGFG1 (ArfGAP with FG repeats 1)
- AGPAT3 (1-acylglycerol-3-phosphate O-acyltransferase 3)
- AGPAT4 (1-acylglycerol-3-phosphate O-acyltransferase 4)
- AKT1 (AKT serine/threonine kinase 1)
- ALDOB (aldolase, fructose-bisphosphate B)
- ANO2 (anoctamin 2)
- AOX1 (aldehyde oxidase 1)
- AQP1 (aquaporin 1 (Colton blood group))
- ARF6 (ARF GTPase 6)
- ARL1 (ARF like GTPase 1)
- ARMC9 (armadillo repeat containing 9)
- ASAH1 (N-acylsphingosine amidohydrolase 1)
- ATP2A3 (ATPase sarcoplasmic/endoplasmic reticulum Ca2+ transporting 3)
- B3GALT1 (beta-1,3-galactosyltransferase 1)
- BAIAP2L2 (BAR/IMD domain containing adaptor protein 2 like 2)
- BNC2 (basonuclin zinc finger protein 2)
- BZW1 (basic leucine zipper and W2 domains 1)
- C6orf62 (chromosome 6 open reading frame 62)
- CARMIL1 (capping protein regulator and myosin 1 linker 1)
- CCND3 (cyclin D3)
- CCNF (cyclin F)
- CD84 (CD84 molecule)
- CDKN2D (cyclin dependent kinase inhibitor 2D)
- CEP135 (centrosomal protein 135)
- CEP164 (centrosomal protein 164)
- CFAP68 (cilia and flagella associated protein 68)
- CLINT1 (clathrin interactor 1)
- CNIH1 (cornichon family member 1)
- COX7A2 (cytochrome c oxidase subunit 7A2)
- CUL3 (cullin 3)
- DDX27 (DEAD-box helicase 27)
- DDX28 (DEAD-box helicase 28)
- DKC1 (dyskerin pseudouridine synthase 1)
- DNAL4 (dynein axonemal light chain 4)
- DNPH1 (2'-deoxynucleoside 5'-phosphate N-hydrolase 1)
- DPP6 (dipeptidyl peptidase like 6)
- DPY19L2P2 (DPY19L2 pseudogene 2)
- EED (embryonic ectoderm development)
- ERGIC3 (ERGIC and golgi 3)
- ETF1 (eukaryotic translation termination factor 1)
- FAM13A (family with sequence similarity 13 member A)
- FBXO9 (F-box protein 9)
- GGTLC2 (gamma-glutamyltransferase light chain 2)
- GOLGA2 (golgin A2)
- GTF2E2 (general transcription factor IIE subunit 2)
- GUF1 (GTP binding elongation factor GUF1)
- HS3ST1 (heparan sulfate-glucosamine 3-sulfotransferase 1)
- ICAM1 (intercellular adhesion molecule 1)
- ITCH (itchy E3 ubiquitin protein ligase)
- IVD (isovaleryl-CoA dehydrogenase)
- KCND3 (potassium voltage-gated channel subfamily D member 3)
- KCNJ12 (potassium inwardly rectifying channel subfamily J member 12)
- KCNS3 (potassium voltage-gated channel modifier subfamily S member 3)
- KNOP1 (lysine rich nucleolar protein 1)
- LDAH (lipid droplet associated hydrolase)
- LHCGR (luteinizing hormone/choriogonadotropin receptor)
- LMX1B (LIM homeobox transcription factor 1 beta)
- LPGAT1 (lysophosphatidylglycerol acyltransferase 1)
- MAP2K4 (mitogen-activated protein kinase kinase 4)
- MELK (maternal embryonic leucine zipper kinase)
- NPR2 (natriuretic peptide receptor 2)
- NR0B1 (nuclear receptor subfamily 0 group B member 1)
- OGT (O-linked N-acetylglucosamine (GlcNAc) transferase)
- OPLAH (5-oxoprolinase, ATP-hydrolysing)
- OR7A5 (olfactory receptor family 7 subfamily A member 5)
- PGGT1B (protein geranylgeranyltransferase type I subunit beta)
- PPWD1 (peptidylprolyl isomerase domain and WD repeat containing 1)
- PVR (PVR cell adhesion molecule)
- PYY (peptide YY)
- RPN1 (ribophorin I)
- SERPINA6 (serpin family A member 6)
- SESN1 (sestrin 1)
- SH3BP5 (SH3 domain binding protein 5)
- TCEA2 (transcription elongation factor A2)
- TIMM9 (translocase of inner mitochondrial membrane 9)
- TMCO1 (transmembrane and coiled-coil domains 1)
- TNIP1 (TNFAIP3 interacting protein 1)
- TOMM70 (translocase of outer mitochondrial membrane 70)
- XBP1 (X-box binding protein 1)
- ZNF783 (zinc finger protein 783)
- ZNHIT2 (zinc finger HIT-type containing 2)
- ZNHIT6 (zinc finger HIT-type containing 6)
- ZSCAN12 (zinc finger and SCAN domain containing 12)
- ZSCAN16 (zinc finger and SCAN domain containing 16)
- ZZEF1 (zinc finger ZZ-type and EF-hand domain containing 1)
